# linc1623 experiment 174

Organism: Mus musculus
Source: LncRNA2Target, expression changes after lncRNA knockdown or overexpression

Genes that go up (69):
- 1700100I10Rik (RIKEN cDNA 1700100I10 gene)
- 1700121L16Rik (RIKEN cDNA 1700121L16 gene)
- 2610028E06Rik (RIKEN cDNA 2610028E06 gene)
- 9530036O11Rik (RIKEN cDNA 9530036O11Rik)
- Acan (aggrecan)
- B130006D01Rik (RIKEN cDNA B130006D01 gene)
- B230369F24Rik (RIKEN cDNA B230369F24 gene)
- Barx1 (BarH-like homeobox 1)
- C130051F05Rik (RIKEN cDNA C130051F05 gene)
- Calhm4 (calcium homeostasis modulator family member 4)
- Capza3 (capping actin protein of muscle Z-line subunit alpha 3)
- Ceacam12 (CEA cell adhesion molecule 12)
- Cep72 (centrosomal protein 72)
- Cnbd2 (cyclic nucleotide binding domain containing 2)
- Cpeb2 (cytoplasmic polyadenylation element binding protein 2)
- Cryga (crystallin, gamma A)
- Cyp2g1 (cytochrome P450, family 2, subfamily g, polypeptide 1)
- Dbh (dopamine beta hydroxylase)
- E330009E22Rik
- Enam (enamelin)
- Gfra1 (glial cell line derived neurotrophic factor family receptor alpha 1)
- Gm12185 (predicted gene 12185)
- Gm17014 (predicted gene 17014)
- Gm4890 (predicted gene 4890)
- Gm9914 (predicted gene 9914)
- Gpr141b (G protein-coupled receptor 141B)
- Gpr45 (G protein-coupled receptor 45)
- Hadh (hydroxyacyl-Coenzyme A dehydrogenase)
- Hc (hemolytic complement)
- Hsd11b1 (hydroxysteroid 11-beta dehydrogenase 1)
- Hyal3 (hyaluronoglucosaminidase 3)
- Kcnk5 (potassium channel, subfamily K, member 5)
- Kl (klotho)
- Klrc1 (killer cell lectin-like receptor subfamily C, member 1)
- Krtdap (keratinocyte differentiation associated protein)
- Lag3 (lymphocyte-activation gene 3)
- Lancl1 (LanC (bacterial lantibiotic synthetase component C)-like 1)
- Lepr (leptin receptor)
- Ly6g6f (lymphocyte antigen 6 family member G6F)
- Masp2 (MBL associated serine protease 2)
- Meox1 (mesenchyme homeobox 1)
- Mup9 (major urinary protein 9)
- Myct1 (myc target 1)
- Myo15b (myosin XVB)
- Naip1 (NLR family, apoptosis inhibitory protein 1)
- Nectin4 (nectin cell adhesion molecule 4)
- Or13f5 (olfactory receptor family 13 subfamily F member 5)
- Or2t48 (olfactory receptor family 2 subfamily T member 48)
- Or4n4 (olfactory receptor family 4 subfamily N member 4)
- Or8b53 (olfactory receptor family 8 subfamily B member 53)
- Or9s27 (olfactory receptor family 9 subfamily S member 27)
- Otx1 (orthodenticle homeobox 1)
- Pard3b (par-3 family cell polarity regulator beta)
- Pcdhb17 (protocadherin beta 17)
- Pdzrn4 (PDZ domain containing RING finger 4)
- Pebp1 (phosphatidylethanolamine binding protein 1)
- Polq (polymerase (DNA directed), theta)
- Rem2 (rad and gem related GTP binding protein 2)
- Shc4 (SHC (Src homology 2 domain containing) family, member 4)
- Sla (src-like adaptor)
- Spon1 (spondin 1, (f-spondin) extracellular matrix protein)
- Sult3a2 (sulfotransferase family 3A, member 2)
- Tm4sf19 (transmembrane 4 L six family member 19)
- Tmem74 (transmembrane protein 74)
- Tnfsf13b (tumor necrosis factor (ligand) superfamily, member 13b)
- Tnni1 (troponin I, skeletal, slow 1)
- Vmn1r41 (vomeronasal 1 receptor 41)
- Zfp748 (zinc finger protein 748)
- Zp3r (zona pellucida 3 receptor)

Genes that go down (68):
- Foxa2 (forkhead box A2)
- Pla2g4a (phospholipase A2, group IVA (cytosolic, calcium-dependent))
- Sgcb (sarcoglycan, beta (dystrophin-associated glycoprotein))
- Sdc2 (syndecan 2)
- Epb41l3 (erythrocyte membrane protein band 4.1 like 3)
- Penk (preproenkephalin)
- Masp1 (MBL associated serine protease 1)
- Txndc17 (thioredoxin domain containing 17)
- Kdm5c (lysine demethylase 5C)
- Anapc1 (anaphase promoting complex subunit 1)
- Map4k3 (mitogen-activated protein kinase kinase kinase kinase 3)
- Rere (arginine glutamic acid dipeptide (RE) repeats)
- Psmb10 (proteasome (prosome, macropain) subunit, beta type 10)
- Apbb2 (amyloid beta precursor protein binding family B member 2)
- Snx18 (sorting nexin 18)
- Tapbpl (TAP binding protein-like)
- Ythdc2 (YTH domain containing 2)
- Itgav (integrin alpha V)
- Spink1 (serine peptidase inhibitor, Kazal type 1)
- Ext1 (exostosin glycosyltransferase 1)
- Moap1 (modulator of apoptosis 1)
- Cisd2 (CDGSH iron sulfur domain 2)
- Il17rc (interleukin 17 receptor C)
- Itga8 (integrin alpha 8)
- F3 (coagulation factor III, tissue factor)
- Dvl1 (dishevelled segment polarity protein 1)
- Igfbp7 (insulin-like growth factor binding protein 7)
- Carmil1 (capping protein regulator and myosin 1 linker 1)
- Lbh (limb-bud and heart)
- Rai14 (retinoic acid induced 14)
- Lox (lysyl oxidase)
- Thbd (thrombomodulin)
- Pcgf6 (polycomb group ring finger 6)
- Polr1a (polymerase (RNA) I polypeptide A)
- Rps6ka3 (ribosomal protein S6 kinase A3)
- Cyp7b1 (cytochrome P450, family 7, subfamily b, polypeptide 1)
- Slitrk6 (SLIT and NTRK-like family, member 6)
- Gna11 (guanine nucleotide binding protein, alpha 11)
- Pkd2 (polycystin 2, transient receptor potential cation channel)
- Cfl2 (cofilin 2, muscle)
- Prkd1 (protein kinase D1)
- Parp8 (poly (ADP-ribose) polymerase family, member 8)
- Mrfap1 (Morf4 family associated protein 1)
- Dipk1a (divergent protein kinase domain 1A)
- Il1rl1 (interleukin 1 receptor-like 1)
- Klhl21 (kelch-like 21)
- Sp5 (trans-acting transcription factor 5)
- S1pr3 (sphingosine-1-phosphate receptor 3)
- Nr2c1 (nuclear receptor subfamily 2, group C, member 1)
- Zbtb47 (zinc finger and BTB domain containing 47)
- Ccdc80 (coiled-coil domain containing 80)
- Asns (asparagine synthetase)
- Timp3 (tissue inhibitor of metalloproteinase 3)
- Wasl (WASP like actin nucleation promoting factor)
- Rab12 (RAB12, member RAS oncogene family)
- Xrcc6 (X-ray repair cross complementing 6)
- Rgl2 (ral guanine nucleotide dissociation stimulator-like 2)
- Antxr2 (anthrax toxin receptor 2)
- Arhgap23 (Rho GTPase activating protein 23)
- Cpd (carboxypeptidase D)
- Piezo2 (piezo-type mechanosensitive ion channel component 2)
- Nipa2 (non imprinted in Prader-Willi/Angelman syndrome 2 homolog (human))
- C9orf72 (C9orf72, member of C9orf72-SMCR8 complex)
- Tom1l2 (target of myb1-like 2 (chicken))
- Cask (calcium/calmodulin dependent serine protein kinase)
- Tgfb2 (transforming growth factor, beta 2)
- Vipas39 (VPS33B interacting protein, apical-basolateral polarity regulator, spe-39 homolog)
- Spopl (speckle-type BTB/POZ protein-like)
